Gene list: Pralsetinib_SNU-1
Species: Homo sapiens
Database: Harmonizome dataset Tahoe Therapeutics Tahoe 100M Perturbation Atlas
Description: Pralsetinib perturbation in SNU-1 cell line (Tahoe Therapeutics)
Set type: drug perturbation
Association: gene-drug perturbation associations by differential expression of gene following drug perturbation
Measurement: gene expression by RNA-seq

Increased expression (100):
PDE4D, EEF1A1, TMSB4X, EZR, HSP90AB1, ANXA1, HDAC9, PDGFC, CRIM1, PABPC1, PPP1R15A, ZNF608, LOC112694756, NCEH1, SQSTM1, ZEB1, NFAT5, NPM1, HNRNPA1, HSPA8, CD55, RPL3, PGK1, DYRK1A, VCL,
ENO1, SPTBN1, SAMD4A, MINDY2, EEF2, ARID5B, EXT1, CANX, ZFAND3, HSPD1, NAMPT, RPL4, EML4, RPL7, PLK2, SPATS2L, PPP3CA, CLIP1, EIF4G2, FXR1, CREB5, FN1, GPBP1, CITED2, ERRFI1,
KMT2E, FAT1, DSCAM, IQGAP1, USP47, AKAP12, DST, TRIM24, HADHA, ZSWIM6, PSD3, PRRC2C, MKI67, KIF5B, KTN1, CDC73, CCDC68, SOX6, MYH9, ECT2, MACF1, CORO1C, ARIH1, PPFIBP1, TAOK1,
YAP1, CDK13, SPTAN1, LMO7, PPP2R2A, RAB14, MED13, SGMS2, RNF216, MYOF, OSBPL8, TEAD1, ITGB1, EIF1, PTMA, LDHA, RPS18, DYNC1H1, AFF4, RLF, AKAP9, ITCH, CLTC, IGF2BP2, B2M

Decreased expression (100):
- GAPDH (glyceraldehyde-3-phosphate dehydrogenase)
- RBMS3 (RNA binding motif single stranded interacting protein 3)
- IMMP2L (inner mitochondrial membrane peptidase subunit 2)
- PKM (pyruvate kinase M1/2)
- TPT1 (tumor protein, translationally-controlled 1)
- B3GALT1 (beta-1,3-galactosyltransferase 1)
- AHNAK (AHNAK nucleoprotein)
- CACNB4 (calcium voltage-gated channel auxiliary subunit beta 4)
- INPP4B (inositol polyphosphate-4-phosphatase type II B)
- CCND1 (cyclin D1)
- BMP10 (bone morphogenetic protein 10)
- FLNB (filamin B)
- DLG1 (discs large MAGUK scaffold protein 1)
- NBEA (neurobeachin)
- ACTG1 (actin gamma 1)
- NPAS2 (neuronal PAS domain protein 2)
- FHIT (fragile histidine triad diadenosine triphosphatase)
- RPLP2 (ribosomal protein lateral stalk subunit P2)
- RPL35A (ribosomal protein L35a)
- PFN1 (profilin 1)
- MTHFD1L (methylenetetrahydrofolate dehydrogenase (NADP+ dependent) 1 like)
- SCD (stearoyl-CoA desaturase)
- GSE1 (Gse1 coiled-coil protein)
- GLI2 (GLI family zinc finger 2)
- RPS13 (ribosomal protein S13)
- TXNRD1 (thioredoxin reductase 1)
- S100A6 (S100 calcium binding protein A6)
- RPL9 (ribosomal protein L9)
- HSPB1 (heat shock protein family B (small) member 1)
- TMSB10 (thymosin beta 10)
- S100A4 (S100 calcium binding protein A4)
- IGF2 (insulin like growth factor 2)
- FUS (FUS DNA/RNA binding protein)
- GPHN (gephyrin)
- CAMKMT (calmodulin-lysine N-methyltransferase)
- RPL26 (ribosomal protein L26)
- EVI5 (ecotropic viral integration site 5)
- NFIA (nuclear factor I A)
- TBC1D22A (TBC1 domain family member 22A)
- CPED1 (cadherin like and PC-esterase domain containing 1)
- RPL19 (ribosomal protein L19)
- GNAS (GNAS complex locus)
- AGAP1 (ArfGAP with GTPase domain, ankyrin repeat and PH domain 1)
- RPLP1 (ribosomal protein lateral stalk subunit P1)
- TTC28 (tetratricopeptide repeat domain 28)
- TMEM65 (transmembrane protein 65)
- MT2A (metallothionein 2A)
- PNISR (PNN interacting serine and arginine rich protein)
- ANKRD36 (ankyrin repeat domain 36)
- GCNT1 (glucosaminyl (N-acetyl) transferase 1)
- SMC4 (structural maintenance of chromosomes 4)
- RPL28 (ribosomal protein L28)
- POTEF (POTE ankyrin domain family member F)
- ALDH3A2 (aldehyde dehydrogenase 3 family member A2)
- CAMK1D (calcium/calmodulin dependent protein kinase ID)
- WSB1 (WD repeat and SOCS box containing 1)
- RRBP1 (ribosome binding protein 1)
- CAMTA1 (calmodulin binding transcription activator 1)
- RPL8 (ribosomal protein L8)
- FTL (ferritin light chain)
- SLC1A3 (solute carrier family 1 member 3)
- BABAM2 (BRISC and BRCA1 A complex member 2)
- FAF1 (Fas associated factor 1)
- LOXL3 (lysyl oxidase like 3)
- RPS11 (ribosomal protein S11)
- CMSS1 (cms1 ribosomal small subunit homolog)
- EBNA1BP2 (EBNA1 binding protein 2)
- NEBL (nebulette)
- RPL37A (ribosomal protein L37a)
- ATP5F1B (ATP synthase F1 subunit beta)
- RPL23 (ribosomal protein L23)
- EIF4A1 (eukaryotic translation initiation factor 4A1)
- GCLM (glutamate-cysteine ligase modifier subunit)
- S100A9 (S100 calcium binding protein A9)
- UNC13A (unc-13 homolog A)
- PRDX2 (peroxiredoxin 2)
- TAS2R14 (taste 2 receptor member 14)
- SHC1 (SHC adaptor protein 1)
- RPS21 (ribosomal protein S21)
- DCUN1D4 (defective in cullin neddylation 1 domain containing 4)
- NOP56 (NOP56 ribonucleoprotein)
- RPL34 (ribosomal protein L34)
- RPS25 (ribosomal protein S25)
- PRELID2 (PRELI domain containing 2)
- ANKRD36B (ankyrin repeat domain 36B)
- ENOX1 (ecto-NOX disulfide-thiol exchanger 1)
- ONECUT2 (one cut homeobox 2)
- MEIS2 (Meis homeobox 2)
- RFC3 (replication factor C subunit 3)
- ARL4C (ARF like GTPase 4C)
- CCNI (cyclin I)
- ZMYND8 (zinc finger MYND-type containing 8)
- CBFB (core-binding factor subunit beta)
- TNFRSF11B (TNF receptor superfamily member 11b)
- GBE1 (1,4-alpha-glucan branching enzyme 1)
- XXYLT1 (xyloside xylosyltransferase 1)
- PBX3 (PBX homeobox 3)
- RPL36 (ribosomal protein L36)
- UQCRB (ubiquinol-cytochrome c reductase binding protein)
- PRDX1 (peroxiredoxin 1)
